Organism: Homo sapiens
Source: Harmonizome dataset Tahoe Therapeutics Tahoe 100M Perturbation Atlas
Set type: drug perturbation
Association: gene-drug perturbation associations by differential expression of gene following drug perturbation
Measurement: gene expression by RNA-seq

Increased expression (100):
GPRC5A, MUC4, ITGA2, PCLO, DSCAM, C3, VEGFA, MUC16, EIF4G2, AHNAK, HLA-A, B2M, SMAD3, TMSB4X, RNF213, EGR1, ETV6, HLA-B, TGM2, KRT17, SLC2A1, ELF3, APLP2, PABPC1, SEPTIN9,
CALR, HSP90AB1, THBS1, IMMP2L, BRD4, IL1RAP, EIF4A2, GSK3B, ENO1, NDRG1, SCNN1A, DSPP, ARRDC3, DUSP5, HLA-E, FTH1, TOP2A, XPO1, EMP1, EZR, DDIT4, YBX3, RPS3, SF3B1, HSP90AA1,
MYH9, IRS2, LOC112694756, VMP1, BPTF, MAL2, BRD2, EEF2, MBNL2, CNBP, BIRC3, EEF1A1, MACF1, TXNIP, ANXA2, SKAP2, DHRS3, VPS13B, ARHGEF28, CCNL1, RERE, DPYD, MINDY2, PLAT, TMTC2,
RAD51B, ITPKC, TPM3, FAM3C, ERBIN, RPN1, LIPH, ATXN1, NSMCE2, BHLHE40, ST14, CKAP5, SAMD12, HDAC8, HLA-C, N4BP2L2, EIF1, KRT7, MBNL1, TBC1D8, PLAUR, ITGA3, TMED9, RHPN2, MX1

Decreased expression (100):
- HMGA1 (high mobility group AT-hook 1)
- LMO7 (LIM domain 7)
- TPT1 (tumor protein, translationally-controlled 1)
- TMSB10 (thymosin beta 10)
- FUT8 (fucosyltransferase 8)
- DLG1 (discs large MAGUK scaffold protein 1)
- HSPA5 (heat shock protein family A (Hsp70) member 5)
- PTMA (prothymosin alpha)
- RPS6 (ribosomal protein S6)
- SMURF2 (SMAD specific E3 ubiquitin protein ligase 2)
- YWHAZ (tyrosine 3-monooxygenase/tryptophan 5-monooxygenase activation protein zeta)
- TM4SF1 (transmembrane 4 L six family member 1)
- WSB1 (WD repeat and SOCS box containing 1)
- RPL23 (ribosomal protein L23)
- TRIO (trio Rho guanine nucleotide exchange factor)
- FNDC3B (fibronectin type III domain containing 3B)
- CAPN2 (calpain 2)
- NRIP1 (nuclear receptor interacting protein 1)
- RPS24 (ribosomal protein S24)
- SEMA3A (semaphorin 3A)
- S100A6 (S100 calcium binding protein A6)
- TSC22D2 (TSC22 domain family member 2)
- RBM39 (RNA binding motif protein 39)
- MAP4K4 (mitogen-activated protein kinase kinase kinase kinase 4)
- OSBPL3 (oxysterol binding protein like 3)
- TMOD3 (tropomodulin 3)
- PDE8A (phosphodiesterase 8A)
- RPLP1 (ribosomal protein lateral stalk subunit P1)
- ASPH (aspartate beta-hydroxylase)
- COXFA4L3 (cytochrome c oxidase associated subunit FA4L3)
- NPEPPS (aminopeptidase puromycin sensitive)
- CALM2 (calmodulin 2)
- ARPC2 (actin related protein 2/3 complex subunit 2)
- FRMD5 (FERM domain containing 5)
- RPL34 (ribosomal protein L34)
- F3 (coagulation factor III, tissue factor)
- MEF2A (myocyte enhancer factor 2A)
- VCL (vinculin)
- RPL35A (ribosomal protein L35a)
- HDLBP (high density lipoprotein binding protein)
- MBOAT2 (membrane bound glycerophospholipid O-acyltransferase 2)
- ATP11B (ATPase phospholipid transporting 11B (putative))
- TMEM123 (transmembrane protein 123)
- MYO6 (myosin VI)
- PTPRJ (protein tyrosine phosphatase receptor type J)
- ERC2 (ELKS/RAB6-interacting/CAST family member 2)
- RPS5 (ribosomal protein S5)
- WWC1 (WW and C2 domain containing 1)
- SPAG9 (sperm associated antigen 9)
- FLNB (filamin B)
- ATP11A (ATPase phospholipid transporting 11A)
- VIM (vimentin)
- HERC4 (HECT and RLD domain containing E3 ubiquitin protein ligase 4)
- SPATS2L (spermatogenesis associated serine rich 2 like)
- ANKRD10 (ankyrin repeat domain 10)
- RPS25 (ribosomal protein S25)
- LDHA (lactate dehydrogenase A)
- FBXO11 (F-box protein 11)
- TRA2A (transformer 2 alpha homolog)
- RPS19 (ribosomal protein S19)
- LRRFIP1 (LRR binding FLII interacting protein 1)
- CD55 (CD55 molecule (Cromer blood group))
- IFI44 (interferon induced protein 44)
- HNRNPH1 (heterogeneous nuclear ribonucleoprotein H1)
- AFF4 (ALF transcription elongation factor 4)
- TOP1 (DNA topoisomerase I)
- RAD21 (RAD21 cohesin complex component)
- OGA (O-GlcNAcase)
- HIF1A (hypoxia inducible factor 1 subunit alpha)
- SMOC1 (SPARC related modular calcium binding 1)
- ALCAM (activated leukocyte cell adhesion molecule)
- SAR1A (secretion associated Ras related GTPase 1A)
- JARID2 (jumonji and AT-rich interaction domain containing 2)
- FN1 (fibronectin 1)
- RPL12 (ribosomal protein L12)
- JMJD1C (jumonji domain containing 1C)
- SLC25A36 (solute carrier family 25 member 36)
- CSDE1 (cold shock domain containing E1)
- TAS2R14 (taste 2 receptor member 14)
- ZNFX1 (zinc finger NFX1-type containing 1)
- SPDYA (speedy/RINGO cell cycle regulator family member A)
- SENP5 (SUMO specific peptidase 5)
- GRB10 (growth factor receptor bound protein 10)
- MAP4K5 (mitogen-activated protein kinase kinase kinase kinase 5)
- RPL27A (ribosomal protein L27a)
- FTL (ferritin light chain)
- LY6E (lymphocyte antigen 6 family member E)
- B4GALT5 (beta-1,4-galactosyltransferase 5)
- RPS20 (ribosomal protein S20)
- CD2AP (CD2 associated protein)
- RNF145 (ring finger protein 145)
- ITGA6 (integrin subunit alpha 6)
- MT2A (metallothionein 2A)
- MYL12B (myosin light chain 12B)
- CNOT2 (CCR4-NOT transcription complex subunit 2)
- TM9SF3 (transmembrane 9 superfamily member 3)
- SLMAP (sarcolemma associated protein)
- PTPRK (protein tyrosine phosphatase receptor type K)
- PTBP2 (polypyrimidine tract binding protein 2)
- PPP3R1 (protein phosphatase 3 regulatory subunit B, alpha)

Gene set: Benztropine (mesylate)_Panc 03.27
Benztropine (mesylate) perturbation in Panc 03.27 cell line (Tahoe Therapeutics)
